BRD-K48659337
Homo sapiens, Harmonizome dataset LINCS L1000 CMAP Chemical Perturbation Consensus Signatures

Set type: small molecule perturbation
Association: gene-small molecule associations by differential expression of gene following small molecule perturbation
Measurement: gene expression by L1000 assay

Increased expression (1):
SLC2A1

Decreased expression (21):
- RPS6 (ribosomal protein S6)
- RPL6 (ribosomal protein L6)
- RPL17 (ribosomal protein L17)
- RPL11 (ribosomal protein L11)
- RPL24 (ribosomal protein L24)
- NACA (nascent polypeptide associated complex subunit alpha)
- RPL19 (ribosomal protein L19)
- RPL4 (ribosomal protein L4)
- RPL22 (ribosomal protein L22)
- RPL29 (ribosomal protein L29)
- RPL13A (ribosomal protein L13a)
- RPS16 (ribosomal protein S16)
- FAM20B (FAM20B glycosaminoglycan xylosylkinase)
- RNF167 (ring finger protein 167)
- EEF1D (eukaryotic translation elongation factor 1 delta)
- RPS24 (ribosomal protein S24)
- RPL8 (ribosomal protein L8)
- RPL35A (ribosomal protein L35a)
- RPL37 (ribosomal protein L37)
- RPL18 (ribosomal protein L18)
- LSG1 (large 60S subunit nuclear export GTPase 1)
